Gene list: Ispinesib
Species: Homo sapiens
Database: Harmonizome dataset DeepCoverMOA Drug Mechanisms of Action
Link: https://pubchem.ncbi.nlm.nih.gov/compound/6851740
Set type: drug perturbation
Association: gene-small molecule associations by differential expression of gene following small molecule perturbation
Measurement: protein expression by mass spectrometry

High expression (99):
CST6, IGFBP6, IGFBP2, STC2, HNRNPU, KIF20A, HBA1, TRANK1, BIRC5, F10, SGO2, CAVIN2, KIFC1, AURKA, CCNI, F5, ITM2B, PCLO, PCSK9, SMTN, ASPM, GAS2L3, C7, PSRC1, TIMP1,
KIF18A, CST3, CKAP2, UBE2S, SERPING1, PER2, PCMTD1, RNF149, INCENP, PLK1, CDT1, USH2A, KIF23, PRC1, CPN1, IGFBP3, FN1, PARP8, KMT5A, TPX2, VTN, DNAH2, APOE, GSTM5, UROC1,
F2, PLEK, GTSE1, RGN, C5, SERPINI1, LAPTM4A, TINAGL1, TIMP2, NDFIP1, C1QTNF3, CTSV, SHCBP1, PLA2G12A, INHBA, AURKB, FHL1, TP53, ADIRF, CDCA2, ANLN, RGS3, KIF2C, TTC7A, ABHD18,
KIF11, COL1A1, CENPF, HJURP, LGALS3BP, ZNF776, CDCA8, ABCA12, CAB39L, METAP2, TOP2A, TIMP3, PRG4, SPINT2, MFGE8, DMGDH, STK17B, IGFBP5, ELOVL6, SBNO2, RALGAPA2, BNIP2, KDELR1, DLGAP5

Low expression (100):
JUN HIF1A SOX4 JOSD1 ETS1 ZNF518A OSGIN1 ZFAND2A PLK2 MIDN PHF13 ZDHHC5 SESN2 TNFAIP1 ZIC2 MYC ING2 FBXO5 ANKRD12 SINHCAF NEK2 EXO1 BTN2A1 RGPD5 DUOX1
SNX8 CCDC71 NFE2L1 PDLIM2 ASNSD1 TRIM35 GLI2 CLSPN R3HDM4 OSBPL1A DYRK2 ISG20L2 SIRT7 CCNA2 FYTTD1 HKDC1 ODC1 SYTL3 TACC1 POLQ ZNF362 TSNARE1 ZNF286B PALM2AKAP2 CEP78
FAM110A ESCO2 ZSCAN5A MCM10 CCNE2 ONECUT3 STK17A RRP36 CBY1 MCOLN1 PDCD11 ZFAND5 ALKBH5 SUSD1 MCL1 ZNF768 DDX52 ZNF273 RNF145 FNIP1 TRIM23 RLIM ZC3H12C LIMCH1 KANK2
RRM2 SHC4 ZNF428 DDX49 RBM28 CCDC59 GBF1 C6orf62 SCARA3 AZIN1 FCF1 BMS1 TCEANC2 ATAD2 ZNF791 PPRC1 PPP1R15B ZNF337 CDC25B DDX10 ZKSCAN1 ZFP62 CMAS RNF8 CCDC137
